Jib-04 Cellular Hiv 2D10 GSE109460 1
Homo sapiens, Enrichr library RNAseq Automatic GEO Signatures Human

Study: GSE109460
Set type: genes differentially expressed between conditions of a GEO RNA-seq study

Up-regulated or higher (250):
ABTB2, ADM, AK4, AK4P1, AKAP17A, AKAP5, ALDOA, ALDOC, ANKRD37, ARL4C, ARLN, ARMCX3, ARRDC2, ATG16L1, BACE2, BBC3, BEND5, BHLHE40, BMP1, BNIP3, BNIP3L, BNIP3P1, BRMS1L, C3orf86P, CA9,
CCDC9, CD69, CDH24, CFAP96, CLU, CNNM4, COIL, CPEB1, CREB5, CTDSPL, CTTN, DCLK3, DDIT4, DDT, DDX3Y, DHRS3, DNAJB2, DNAJB9, DOK2, DPEP1, DRAXIN, DUSP1, DUSP10, DUSP3, DUSP5,
DUSP8, EFNA3, EFNA4, EGLN1, EGR1, EGR4, EMP3, ENO1P1, ENO2, EPC1, EPC2, ERF, ETFB, ETV3, ETV5, FAM162A, FAM171A2, FGD5, FGFBP2, FHL2, FIZ1, FNDC3A, FNIP1, FOS, FOSL2,
FRRS1, FSCN1, GBE1, GNA15, GPHRB, GPI, GPR146, GZMA, HES1, HK1, HK2, HK2P1, HMGXB3, HSPA1B, HSPA5, HSPA8, HSPA8P1, HSPA8P8, HTR2B, HUS1, IBA57, ICAM2, ICOS, IGFBP2, IPMK,
IRF2BPL, JAG1, JAM3, JMJD6, JUN, JUNB, JUND, KCNG3, KCNK1, KDM3A, KDM4B, KIAA2013, KLF4, KLHL2, KLHL28, KPNA4, LDHA, LDHAP4, LDLR, LGMN, LGMNP1, LIME1, LNPK, LRRC56, LSP1,
MAFF, MANBA, MICB, MKNK2, MOB2, MT1E, MX2, MYLIP, MYO5B, NARF, NCKIPSD, NDRG1, NFIL3, NKD2, NPPC, NR4A1, NSMF, OPA3, OSER1, P4HA1, PDK1, PFKFB3, PFKFB4, PGM2L1, PIK3R6,
PKM, PLAC8, PLAU, PLCL2, PLEKHA2, PLEKHF1, PLK3, PLOD1, PNRC1, POFUT2, POFUT4, POLDIP3, POMT2, PPP1R15A, PRCP, PRDM11, PROSER2, PTGER4, RAB11FIP5, RAB20, RAB30, RABEP2, RAP1GAP, RASSF1, REXO1,
RHOB, RIMKLA, RIPK4, RLF, RNF19B, RP11-39C10.1, RP4-583P15.14, RRAGD, RUNDC1, S100A10, S1PR1, SACK1G, SAFB, SAMTOR, SAP30, SBNO2, SC5D, SDK2, SERPINE1, SERPINH1, SERTAD1, SH3BP5, SIT1, SLC16A3, SLC29A4,
SLC2A1, SLC2A3, SLC30A1, SMAP1, SMG9, SNX25, SP140L, SPECC1L-ADORA2A, SPOPL, SPRY1, SPRY4, ST3GAL1, SYS1, SYT11, TBC1D4, TEX2, THEMIS, TIAM1, TMEM151B, TMEM87A, TNFRSF10B, TNFRSF10D, TNFSF9, TPM1, TRAF2,
TSSC4, TXNDC16, UPF1, USP11, VEGFA, VGF, VIM, VKORC1, VPS37C, WDR47, WSB1, XKR8, YES1, ZBTB10, ZBTB17, ZFP36, ZFP36L2, ZNF160, ZNF26, ZNF548, ZNF579, ZNF586, ZNF654, ZNF823, ZSCAN25

Down-regulated or lower (250):
AARS1, ACKR3, ACY1, ADM2, ADNP2, AEBP1, AGA, APEH, APH1B, ARHGAP4, ARHGEF6, ARHGEF9, ASNS, ATF7IP, ATP8A1, ATXN7L3B, BCAT1, BCHE, BIVM, BIVM-ERCC5, BMP10, C1orf74, C2orf68, C4orf33, C6orf120,
C6orf89, CARMIL2, CBR4, CBS, CCDC71L, CD1B, CD3G, CDC16, CDC42BPA, CEACAM21, CEBPG, CEBPZOS, CENPE, CEP41, CERT1, CHAC1, CLYBL, CMAHP, COA5, CORO1A, CSMD1, CTSG, CYFIP2, CYP2R1, CYP4V2,
DENND10, DIMT1, DNTT, DPY19L3, DSN1, EDEM1, EEF2K, EID1, ELOVL6, ERMARD, EXOSC6, FAH, FAHD2B, FAHD2CP, FAM107B, FANCF, FRA10AC1, GCSAM, GDAP1L1, GK, GOLGA8N, GPR180, GTF2H3, GUF1, GVINP1,
H1-0, H1-10, H1-2, H1-3, H1-4, H1-5, H1-6, H2AC11, H2AC13, H2AC14, H2AC15, H2AC16, H2AC17, H2AC18, H2AC19, H2AC20, H2AC21, H2AC25, H2AC4, H2AC6, H2AC7, H2AC8, H2BC10, H2BC11, H2BC12,
H2BC12L, H2BC13, H2BC14, H2BC15, H2BC16P, H2BC17, H2BC18, H2BC21, H2BC26, H2BC27P, H2BC4, H2BC5, H2BC7, H2BC8, H2BP1, H2BP2, H3C1, H3C10, H3C11, H3C12, H3C13, H3C14, H3C15, H3C2, H3C4,
H3C7, H3C8, H4C1, H4C11, H4C13, H4C14, H4C15, H4C2, H4C3, H4C4, H4C5, H4C6, H4C8, H4C9, HAPSTR1, HAUS5, HLCS, HMMR, HPS4, HSD17B8, IARS1, INTS11, IRAG2, IRAK4, ITK,
ITPR2, IVNS1ABP, KBTBD11, KICS2, KIF14, KIF21B, KLRG1, KNSTRN, LGALSL, LRRCC1, LYSMD4, MAGEF1, MAGEH1, MARS1, MCCC1, MID1IP1, MINAR1, MLH1, MTHFD2, MYEF2, MYO7B, NAP1L3, NAP1L5, NDST3, NIPSNAP1,
NIT1, NSMCE4A, NUDT3, OXLD1, PARP8, PCK2, PEX5L, PHGDH, PHKB, PLEKHG4, PLK1, PPP3CB, PRIM1, PSAT1, PSMG4, PTCD2, PTP4A2, PTPN3, PYROXD1, RAG2, RBL1, RCCD1, RCSD1, RELL2, RFC4,
RIMOC1, RIMS3, RMDN1, RNF145, ROGDI, RP1-34B20.21, RP5-1028K7.3, RPL39L, SAMD9, SARS1, SECISBP2, SELP, SEPSECS, SHMT2, SLC26A2, SLC35B3, SLC43A1, SLC6A9, SPA17, SRSF10, SULT1A1, SURF1, SWAP70, TADA2A, TAF7,
TASOR, TATDN3, TFB1M, TIGD2, TMC6, TMCO6, TMEM129, TMEM268, TMX3, TOP2B, TRAF3IP2, TRBV7-2, TRIM44, TSHR, TTC23, TUBGCP5, USP44, ZFP90, ZNF101, ZNF280D, ZNF37BP, ZNF559, ZNF562, ZNF594, ZNF91
